Organism: Homo sapiens
Source: Harmonizome dataset Carcinogenome Chemical Perturbation Carcinogenicity Signatures
Set type: small molecule perturbation
Association: gene-small molecule perturbation associations by differential expression of gene following small molecule perturbation
Measurement: gene expression by L1000 assay

Increased expression (11):
- SPAG4 (sperm associated antigen 4)
- WIF1 (Wnt inhibitory factor 1)
- GPER1 (G protein-coupled estrogen receptor 1)
- MCUR1 (mitochondrial calcium uniporter regulator 1)
- GNAI2 (G protein subunit alpha i2)
- MSX1 (msh homeobox 1)
- SGCB (sarcoglycan beta)
- PSMB3 (proteasome 20S subunit beta 3)
- RMND1 (required for meiotic nuclear division 1 homolog)
- ATP1B3 (ATPase Na+/K+ transporting subunit beta 3)
- AMZ2 (archaelysin family metallopeptidase 2)

Decreased expression (22):
MSMO1, HMGCS1, HSPA8, TMEM267, DROSHA, IGFBP7, RBM12B, PAIP1, G3BP1, TSPAN4, MTERF3, CNDP2, DHCR24, AKR7A3, AKR7A2, ZNHIT6, FCGR3B, WDR70, DUSP10, CD47, PFN1, LINC02762

Set: CRCGN016_MCF10A.TP53.M_24H:E07
3,3'-dimethylbenzidine.2hcl 101.98 um perturbation at 24 h in MCF10A.TP53.M (Carcinogenome)
